Diethylstilbestrol-2.8 mg/kg in Corn Oil-Rat-Spleen-3d
Rattus norvegicus, Enrichr library DrugMatrix

Set type: genes differentially expressed in rat or human cells and tissues after a compound
Resource: https://ntp.niehs.nih.gov/drugmatrix/

Up-regulated or higher (267):
Abhd8, Abi1, Abtb2, Acta2, Acyp1, Adgre5, Adora3, Adss2, Akap17a, Akap4, Akt1, Aldh3a2, Alpk3, Amy2-ps2, Anapc2, Ankrd13c, Ap2m1, Arf4, Arhgap27, Arhgdib, Arhgef18, Arl5c, Arl8b, Asic3, Asxl1,
Atp2b1, Atp5f1a, B3GNT1, Baat, Banf1, Bcap31, Bst1, Btf3, Bzw2, C17h6orf62-ps1, C2, C9h2orf69, Capn15, Cblb, Ccl6, Ccng1, Ccni, Ccnt2, Cd37, Cd53, Cd74, Cdh1, Cdk11bl1, Cdv3l1, Cela1,
Chmp5, Chst10, Clec4a3, Clps, Clta, Cnp, Cotl1, Cp, Cpa1, Cpb1, Cpne3, Cr1l, Ctrl, Cxcl11, Cxxc5, Dapk1, Ddx24, Ddx6, Diaph1, Dusp2, Dyrk2, Ece1, Eif3h, ELA2, Etnk1,
Ets1, Faap24, Fabp4, Fcmr, Fermt3, Fgl2, Fmnl1, Fnbp1, Foxn3, Fth1, Fundc1, Gdi2, Ggh, Ghdc, Glb1, Gldc, Glod5, Glul, Gmfg, Gp2, Gpha2, Gpnmb, Gsta2, Herpud1, Hfe,
HIAT1, Hmga2, Hnrnpk, Hrg, Hrk, Ibsp, Ifit3, Ifngr1, Il16, Il18, Inhbe, Inpp5b, Irf2bpl, Irf7, Jak3, Jchain, Katnbl1, Kcna2, Lage3, Laptm5, Lcp2, Leng9, LOC100910973, LOC120101643, Lrg1,
Lsm14a, Lsp1, Lyz2, Map2k1, Marcks, Mau2, Med1, Mef2a, Mfge8, Mgat3, Mgp, Mmp2, Mrfap1, Mrps5, Msl2, Mxd4, Mycbp2, Myh9, Myo9b, Ndufb8, Nek9, Nlgn2, Nme2, Nnt, Nop53,
Npc2, Nptxr, Pabir1, Pan3, Papss1, Pcbp1, Pecr, Peli1, Pgk1, Pik3cd, Pklr, Pkn1, Pla2g1b, Plac8, Pld2, Pnpla2, Pon2, Popdc2, Ppp2r1b, Ppp3r1, Ppp4r3a, Prex1, Psme2, Ptcd3, Ptpn11,
Ptpn18, Ptpn6, Ptpn7, Ptprc, Ptprj, Pts, Rab5if, Rai14, Rassf5, Rbbp7, Rbis, Rbm39, Rere, Rfc1, Rilpl2, Rpl12, Rpl23, Rpl29, Rpl32, Rpl6, Rps11, Rps20, Rps5, Rps6, Rps7-ps20,
Rps8, Rrp7a, RT1-DMb, Runx1, S100b, Samd9, Sars1, Sash3, Secisbp2l, Septin9, Serpini2, Sert1, Shisa5, Shmt2, Slc40a1, Slc7a12, Slco2b1, Slpi, Smad5, Smap2, Snn, Snrpel1, Snw1, Snx5, Son,
Sp110, Spon2, Spop, Sptbn1, Srrm2, Stap1, Stk10, Stk38, Sycn, Sypl1, Tacr1, Tcf4, Tcf7, Thada, Thap3, Tln2, Tnf, Tns1, Trappc13, Trex1, Trim5, Trnt1, Tsc22d4, Txn1, Txnip,
Ubl3, Uhrf2, Usp2, Vegfa, Vps51, Vsir, Wbp1l, Wdr1, Wipf1, Xab2, Zcchc7, Zfp219, Zfp36l1, Zfp36l2, Zfx, Zg16, Zup1

Down-regulated or lower (333):
Abcb10, Abtb1, Acsl4, Actl6a, Aif1, Akr1a1, Akr1b1, Alad, Alas2, Alox15, Anp32e, Anxa1, Apeh, Apoe, Arf5, Arl4a, Asns, Atad2, Atg101, Atosb, Atp5f1d, Atp5mc1, Atp5mc2, Atp5mc3, Atp5pb,
Atp5po, Atp6v1c1, Babam2, Bcas2, Bcl2l13, Bloc1s2, Bnip3l, Bola3, Bpgm, C18h18orf32, C1h11orf58, C1qa, C1qc, Ca2, Calm2, Calm3, Cavin3, Ccna2, Cd36, Cd63, Cdc42, Cdc45, Cdca8, Cdk1, Cdkn2c,
Cdr2, Cenpt, Cep85, Ciapin1, Cisd1, Ckap5, Cks2, Clns1a, Col4a1, Comt, Cope, Cops4, Cops9, Coq3, Cox14, Cox5a, Cpeb4, Creg1, Csrp1, Ctbp1, Ctla2a, Ctss, Cuta, Cxcl12, Cyb5a,
Cycs, Dctpp1, Dek, Dhrs1, Dhrs11, Dlgap5, Dnajc24, Dnajc9, Dnase1l3, Dohh, Dut, Dynll1, Eef1e1, Eif2s1, Eif2s2, Eif4a1, Eif4e2, Eif5, Eln, Emb, Emc3, Erp29, Fads1, Fam111a, Fam117a,
Fam89b, Fancd2, Farsb, Fbxo7, Fcna, Fech, Flna, Fn3k, Furin, Gadd45a, Gadd45gip1, Gata1, Gclm, Gda, Gins1, Gstp1, Gstt3, Gtf2b, Gtpbp2, Gypc, Haus4, Hbs1l, Hdac1, Hemgn, Hipk1,
Hk1, Hmbs, Hmgb2, Hmox1, Hprt1, Hspa8, Idh3g, Ifrd2, Imp3, Incenp, Isca1, Itm2c, Kansl2, Kat2b, Kcnn4, Kel, Khk, Kifc1, Pnp, Kmt5a, Kmt5c, Kntc1, Lamtor1, Laptm4b, Larp7,
Lcp1, Ldha, Lgals3bp, Lig1, LOC100912041, LOC120102456, LOC366772, LOC685548, Lyar, Maf1, Marchf6, Mcm4, Mdc1, Micos10, Minpp1, Mki67, Mkrn1, Mmp14, Mob2, Mpc1, Mpp1, Mpst, Mrpl14, Mrpl17, Mrpl28,
Mrpl53, Mrps7, Mxd3, Mybl2, Nap1l4, Ncaph2, Ndufa5, Ndufaf8, Ndufb11, Ndufs7, Nedd4l, Nedd8, Nfe2, Npm1, Nudt21, Nup210, Nup35, Nxt1, Parl, Pck2, Pcna, Pcolce, Pdcd6ip, Pfdn1, Pgam1,
Pgap6, Phb2, Phospho1, Pola2, Pole4, Polr1h, Polr2g, Pop7, Ppp1cc, Ppp1r9b, Prc1, Prdx1, Prdx2, Prdx4, Prf1, Prkag1, Prph, Psma1, Psma2, Psma6, Psmb10, Psmb3, Psmb7, Psmc2, Psmc4,
Psmc5, Psmd3, Psmd5, Psmd6, Psme1, Psmg1, Ptpa, Pttg1ip, Racgap1, Rack1, Ramp2, Rarres2, Rec114, Rexo2, Rexo4, Rfc3, RGD1561181, RGD1563521, RGD1564906, Rheb, Rmnd5a, Rnf10, Rnf19a, Rnh1, Rpl10a,
Rpl39, Rps10, Rps15, Rps17, Rps19, Rps3a, Rraga, Rrm1, Rsad2, S100a4, S100a9, Sar1b, Scoc, Sdhb, Sec11a, Selenof, Selenop, Serp1, Sft2d1, Slc16a1, Slc25a20, Slc25a3, Slc3a2, Slc48a1, Slc7a7,
Smox, Snx3, Sod1, Sparc, Spc24, Spc25, Srd5a3, Srsf5, Ssna1, Ssr2, Stip1, Stmn1, Stmp1, Stradb, Sub1, Swi5, Taldo1, Tcf19, Tcp1, Tfrc, Timm13, Timm23, Tle5, Tmcc2, Tmem14c,
Tmem176a, Tmem223, Tmem256, Tmem50a, Top1, Tpd52l2, Tpt1, Trak2, Trir, Tspan8, Ttyh3, Tuba1b, Tubb4b, Tubb5, Tyms, Tyrobp, Ube2b, Ucp2, Unc119, Uqcc2, Urah, Urod, Usp5, Vps29, Wbp2,
Wdr45, Xpo7, Ybx3, Yipf5, Ypel3, Ypel4, Zfyve21, Zmat2
